Organism: Homo sapiens
Source: Enrichr library Table Mining of CRISPR Studies
Set type: hits from tables of published CRISPR screens

Genes (23):
ADAR, BCL10, BCL2, C1QA, CBLB, CD84, CDC42, CEACAM1, DOK2, FAS, HDAC7, IL4I1, LRP6, NFIL3, NRP1, PIM1, PRKCI, SEMA3A, SH2B3, SIRT2, SMAD3, SUMO4, TIGIT

Set: Gondii tolerance dependency screened immune, PMC6987080 (Table1)
Study: PMC6987080
